Organism: Homo sapiens
Source: Harmonizome dataset Carcinogenome Chemical Perturbation Carcinogenicity Signatures
Set type: small molecule perturbation
Association: gene-small molecule perturbation associations by differential expression of gene following small molecule perturbation
Measurement: gene expression by L1000 assay

Increased expression (21):
- SPAG4 (sperm associated antigen 4)
- PPARG (peroxisome proliferator activated receptor gamma)
- AGR2 (anterior gradient 2, protein disulphide isomerase family member)
- ADO (2-aminoethanethiol dioxygenase)
- NANOS3 (nanos C2HC-type zinc finger 3)
- CXCL2 (C-X-C motif chemokine ligand 2)
- IGFBP3 (insulin like growth factor binding protein 3)
- TBX2 (T-box transcription factor 2)
- KIF5C (kinesin family member 5C)
- VGLL4 (vestigial like family member 4)
- SMIM40 (small integral membrane protein 40)
- DNAJB2 (DnaJ heat shock protein family (Hsp40) member B2)
- NRBF2 (nuclear receptor binding factor 2)
- SEPTIN8 (septin 8)
- PLEKHJ1 (pleckstrin homology domain containing J1)
- MEX3D (mex-3 RNA binding family member D)
- TRPM4 (transient receptor potential cation channel subfamily M member 4)
- RESF1 (retroelement silencing factor 1)
- MMAB (metabolism of cobalamin associated B)
- MUS81 (MUS81 structure-specific endonuclease subunit)
- TSPAN8 (tetraspanin 8)

Decreased expression (36):
- MAPK13 (mitogen-activated protein kinase 13)
- YME1L1 (YME1 like 1 ATPase)
- SLC35F2 (solute carrier family 35 member F2)
- TEX10 (testis expressed 10)
- SLC7A5 (solute carrier family 7 member 5)
- RPIA (ribose 5-phosphate isomerase A)
- PRPF4 (pre-mRNA splicing tri-snRNP complex factor PRPF4)
- PPP2R5E (protein phosphatase 2 regulatory subunit B'epsilon)
- CPNE3 (copine 3)
- HEATR1 (HEAT repeat containing 1)
- DNAJA3 (DnaJ heat shock protein family (Hsp40) member A3)
- SH2B2 (SH2B adaptor protein 2)
- HAUS2 (HAUS augmin like complex subunit 2)
- MTPAP (mitochondrial poly(A) polymerase)
- TMEM14B (transmembrane protein 14B)
- RNF103-CHMP3 (RNF103-CHMP3 readthrough)
- SEMA4A (semaphorin 4A)
- NCAPD2 (non-SMC condensin I complex subunit D2)
- CXXC4 (CXXC finger protein 4)
- BCL11A (BCL11 transcription factor A)
- NECTIN2 (nectin cell adhesion molecule 2)
- ABI1 (abl interactor 1)
- SLC31A1 (solute carrier family 31 member 1)
- GTF2H3 (general transcription factor IIH subunit 3)
- RIPOR2 (RHO family interacting cell polarization regulator 2)
- CCNC (cyclin C)
- DND1 (DND microRNA-mediated repression inhibitor 1)
- POLR1E (RNA polymerase I subunit E)
- ZNF611 (zinc finger protein 611)
- TNFSF15 (TNF superfamily member 15)
- DNASE2 (deoxyribonuclease 2, lysosomal)
- SCAI (suppressor of cancer cell invasion)
- ORC3 (origin recognition complex subunit 3)
- POLE3 (DNA polymerase epsilon 3, accessory subunit)
- SGCE (sarcoglycan epsilon)
- PELI1 (pellino E3 ubiquitin protein ligase 1)

Set: CRCGN017_MCF10A.WT.HP_24H:F07
scopolamine hydrobromide tri-hydrate 100.97 um perturbation at 24 h in MCF10A.WT.HP (Carcinogenome)
